# Amiprilose

Organism: Homo sapiens
Source: Enrichr library LINCS L1000 Chem Pert Consensus Sigs
Set type: genes differentially expressed after treatment with a drug or compound
Resource: https://maayanlab.cloud/sigcom-lincs/#/Download

Up-regulated or higher (249):
AGTPBP1, CCR5, CST7, LGALS3BP, NR3C2, CAPN2, MXRA7, PTGER2, CILP, CANT1, S100A10, PRELP, WFDC2, TP53, RHOC, RAP2A, P2RX7, BTN3A2, YIPF5, CYP27A1, BIRC5, CYBB, TARP, PON3, GNAS,
FCN1, SELL, SLAMF7, TPM4, BEX1, PLPP3, IQGAP2, GANAB, TFPI, SFRP1, TPRKB, IKZF1, ANXA6, PTHLH, GZMK, DMD, EIF5A, ARF5, ACOT9, FABP1, PSMD10, FXYD1, IFITM1, ARPC1A, SPINK2,
KRT7, EMP3, PLP1, NDUFA3, M6PR, MPO, CNN2, PTGDS, NPC2, ANP32B, MRPL23, CCNB2, CD3D, SULT1A1, AZGP1, BPI, MSRB2, NKG7, FBN2, TSPAN7, WDR1, TEX10, PSMB9, SERPINB6, ITM2A,
PEG3, SRC, DCPS, SLC39A8, LSM5, SERPINA1, MGAM, CDH2, ARL6IP5, PLAT, LTF, GALNT3, KCTD12, PLEKHJ1, PEG10, CD48, STUB1, DES, CLEC7A, ASCL1, ENC1, CDH1, SORL1, TSPAN8, AP1S2,
SNAP25, RPS4Y1, PRMT1, ATOX1, CST3, CD3E, DAP, GNAQ, METRN, SIGIRR, SSBP2, GZMB, NUDT9, CSTA, G6PD, LGALS1, TENT5C, CTSZ, YME1L1, TMEM100, GPR65, ADAMDEC1, HTRA1, IFT52, NHERF1,
TNIP1, TRIP13, TAGLN, FN1, HLA-DPB1, CCNG1, HES1, CHP1, SH3BGRL3, FBXW2, SMAD7, PSMB8, HACD1, TLR4, RAD23B, RBP1, ATRAID, GLIPR1, PTGIS, GPN1, KDM3A, ZBTB38, CSRP1, PRKCB, EMX2,
GTPBP8, ISL1, ST6GALNAC2, IL2RG, ADA2, HLA-DPA1, PDZK1, NRIP3, SPAG16, OPTN, PLAC8, PIGT, ADD3, CCNI, PCSK1N, PID1, SCP2, TOMM20, CAVIN3, EIF1AY, NANS, ADM, FBLN5, SVIL, IGFBP2,
NME4, CEACAM8, COL4A6, LGR5, NR1D2, ALDH1A1, KRT19, ANP32A, ACSS3, ANXA2, VAT1, SET, RAB31, SERPINE2, TIMP4, CNN1, PRKCA, SDC4, AXL, PCYOX1, FXYD5, OLFM4, GNAI1, NTRK2, SPART,
LGALS2, CDH19, FAM171A1, LCP2, ACAT2, TAF10, ARRB2, WASHC3, DPYSL2, CDC42, EIF3F, CAPG, QDPR, ZSCAN18, IARS2, ERAP2, BTN3A3, ADGRE5, EPCAM, RHOBTB3, MAGED1, LPIN1, ERBB4, MGST3, TSPAN12,
OAT, CD96, PDIA3, PPP2R2B, CDC20, ACTC1, DLK1, GPX3, ITK, RAB27A, ABCG2, MBP, GIMAP6, POLE3, PSAP, ABCA8, FSD1, LTA4H, PIP4K2A, SAMHD1, ITGB1BP1, SUB1, UBE2S, SPARC

Down-regulated or lower (248):
KLK13, PPP1R13B, SLC20A1, PLA2G4C, TPBG, PLVAP, NAB1, THBD, RGS16, MXRA5, LRRC15, PTPRZ1, EAPP, TNFAIP1, SPINK1, CYP26B1, FOSB, LY6E, TNFAIP6, SPRR2B, ISG15, OLFML2B, DLG5, ID1, TRIM29,
KLK6, BMP2, GPR137B, BAZ1A, EPHA2, DNAJA3, TCFL5, STEAP1, FXYD3, PCDH9, PI3, CD44, FLG, SPON2, TFAP2C, NOTCH2NLA, WNK1, LEF1, SCUBE2, MMD, PNISR, SCGB2A2, SPRY1, ABCC3, EGR3,
ADGRG6, ZNF195, SLC23A2, TYMS, RAB9A, FOXG1, PDCD4, LAP3, RUFY2, PLAAT3, ARG2, ASPH, SCGB1D2, PLEKHM1, WSB1, PRKDC, PAX5, PDLIM5, CA2, SPRR1A, HMBOX1, PLXNB2, EPHA3, PRPF3, CDKN1A,
TAOK1, CTTN, DKK1, ADIRF, S100A7, F13A1, TOB1, CDK5RAP3, SLPI, PUDP, CELF1, TSC22D2, ANO1, PLXNA1, DDX3X, DAAM1, FABP5, TNFRSF10B, EZR, TMSB15A, MCM6, HAL, SCEL, SLC12A2, ATP6V1C1,
SLC25A14, MRPS28, CAST, SCGB2A1, NUP210, FGB, MX1, CRABP1, APOD, FZD5, MT1X, RRM2, HSPA4, CNDP2, PRRC2C, OFD1, AQP3, PCDH17, CEACAM5, RND3, EGR1, SHTN1, TRPS1, NUSAP1, SHC1,
WDTC1, MAP4K4, VAV3, KLK10, PLCB4, CBX1, LYPD3, EEF1A2, AQP1, TDG, PCNA, PLK2, PCK1, IDE, IGFBP5, TFF3, KLK7, NCOA2, OXA1L, TTC39A, ZFYVE26, SIK1, ASPN, CD55, MTERF3,
IRF7, NNMT, CHI3L1, SLC38A2, MMP13, HSP90AA1, SLURP1, ASS1, ZIC1, LRP8, ARNT2, CRISP3, BIK, MCL1, RTN2, MOSPD1, HSPH1, NTS, SNX11, AKR7A2, KIAA0232, SLCO4A1, GREM1, SPP1, COL6A1,
CSRP2, TUBB2A, RAPGEF5, ZNF160, MTHFD1, GOLM1, RABGGTB, KLK11, TXNDC9, NASP, INHBB, GEM, SYT17, PIK3C2B, LPCAT1, C2CD2, CLDN1, GAL, SLC39A14, GRB7, NPAS2, NXN, TAF1D, FGG, SERPINB4,
GDF15, OAS1, ACADVL, SPATA2L, ABCC4, TGM3, PHACTR2, KLK5, KRT23, KLK8, PLCG2, DUSP5, CIAO3, CST1, CEMIP, ATP8B1, BLNK, SOX9, MGP, FGFR2, VCAM1, TRPM4, CP, PDE8A, GDPD3,
PDHX, PLAGL1, GJA1, RGCC, SLC6A14, CAMSAP2, SMAD3, SLC1A3, FBXW12, ATP6V1D, OSBPL10, UPK1B, TNFRSF21, FADS3, MMP11, PLA2G4A, AREG, MINK1, SMC1A, MOCOS, TFF1, FABP4, CXCL2
